BRD-K77987382_-666_HT29_6.0_h_10.0_um
Homo sapiens, Harmonizome dataset LINCS L1000 CMAP Signatures of Differentially Expressed Genes for Small Molecules

Set type: small molecule perturbation
Association: gene-small molecule associations by differential expression of gene following small molecule perturbation
Measurement: gene expression by L1000 assay

Increased expression (74):
ACKR3 ACOT9 AHNAK ANXA1 AREG CAB39 CCN1 CCN2 CD58 CDKN1A CYTH1 DUSP1 DUSP14 DUSP3 EDN1 EEF1A2 EGFR EMP1 EPHA2 EZR F11R F2RL1 FBN2 FGFR3 FHL2
FILIP1L FOSL1 GADD45A GOLM1 HBEGF IGF2BP3 ILK JUN KCNK1 KLF4 KLF6 KRT7 MACF1 MAFF MAP7 MICAL2 MIR22HG MSLN MXRA7 MYL9 NETO2 PALLD PDE2A PDGFA PEA15
PLAU PPARD PRSS23 RGS5 RRAD RRAS2 SEC14L1 SFN SMURF2 SORBS2 SPATS2L SPTAN1 SWAP70 TACC1 TACSTD2 TAGLN TJP1 TNFRSF12A TPM1 TUBB2A TUFT1 VCL WIPF2 YWHAH

Decreased expression (26):
- NID2 (nidogen 2)
- HSPA1A (heat shock protein family A (Hsp70) member 1A)
- 1060P11.3
- S100A8 (S100 calcium binding protein A8)
- AKR1C1 (aldo-keto reductase family 1 member C1)
- COL6A3 (collagen type VI alpha 3 chain)
- BCL6 (BCL6 transcription repressor)
- RARRES1 (retinoic acid receptor responder 1)
- S100A9 (S100 calcium binding protein A9)
- SLC39A8 (solute carrier family 39 member 8)
- NRIP1 (nuclear receptor interacting protein 1)
- PIK3C2B (phosphatidylinositol-4-phosphate 3-kinase catalytic subunit type 2 beta)
- ASS1 (argininosuccinate synthase 1)
- PTGS2 (prostaglandin-endoperoxide synthase 2)
- C3 (complement C3)
- CA12 (carbonic anhydrase 12)
- CHI3L1 (chitinase 3 like 1)
- GPX2 (glutathione peroxidase 2)
- MAOB (monoamine oxidase B)
- ENPP2 (ectonucleotide pyrophosphatase/phosphodiesterase 2)
- HOXC6 (homeobox C6)
- AKR1C2 (aldo-keto reductase family 1 member C2)
- HOXA5 (homeobox A5)
- CYBA (cytochrome b-245 alpha chain)
- HOXA10 (homeobox A10)
- EIF1AX (eukaryotic translation initiation factor 1A X-linked)
